Organism: Homo sapiens
Source: Harmonizome dataset Carcinogenome Chemical Perturbation Carcinogenicity Signatures
Set type: small molecule perturbation
Association: gene-small molecule perturbation associations by differential expression of gene following small molecule perturbation
Measurement: gene expression by L1000 assay

Increased expression (20):
PLS1, UBQLN2, GNAI2, LCN2, PROS1, CHN1, TCFL5, SFTPB, GPATCH8, SIRT3, TIAM1, EGF, EVL, NPIPB5, NUDT9, IKZF1, SLC38A10, GNG7, PPIC, TUBB2B

Decreased expression (21):
- TRIB3 (tribbles pseudokinase 3)
- NT5DC2 (5'-nucleotidase domain containing 2)
- CNDP2 (carnosine dipeptidase 2)
- LDHD (lactate dehydrogenase D)
- PPP2R5E (protein phosphatase 2 regulatory subunit B'epsilon)
- TWF2 (twinfilin actin binding protein 2)
- CCNB2 (cyclin B2)
- DNAJB6 (DnaJ heat shock protein family (Hsp40) member B6)
- TNIP1 (TNFAIP3 interacting protein 1)
- ATP6V1D (ATPase H+ transporting V1 subunit D)
- SNX11 (sorting nexin 11)
- ALDH7A1 (aldehyde dehydrogenase 7 family member A1)
- BLCAP (BLCAP apoptosis inducing factor)
- TLR4 (toll like receptor 4)
- CPNE3 (copine 3)
- RGS2 (regulator of G protein signaling 2)
- PPP2R5A (protein phosphatase 2 regulatory subunit B'alpha)
- SUPV3L1 (Suv3 like RNA helicase)
- LOC124907782 (dual specificity protein phosphatase 22)
- PRPF4 (pre-mRNA splicing tri-snRNP complex factor PRPF4)
- NRIP1 (nuclear receptor interacting protein 1)

Gene set: CRCGN013_HEPG2_24H:D17
dimethyl terephthalate 2.52 um perturbation at 24 h in HEPG2 (Carcinogenome)
